# CPC006 A375 6H-salermide-120.0

Organism: Homo sapiens
Source: Enrichr library LINCS L1000 Chem Pert
Set type: genes differentially expressed after treatment with a drug or compound
Resource: https://clue.io/

Up-regulated or higher (73):
- AASS (aminoadipate-semialdehyde synthase)
- ABAT (4-aminobutyrate aminotransferase)
- ABR (ABR activator of RhoGEF and GTPase)
- ADCY2 (adenylate cyclase 2)
- ADH5 (alcohol dehydrogenase 5 (class III), chi polypeptide)
- AK2 (adenylate kinase 2)
- ALDH7A1 (aldehyde dehydrogenase 7 family member A1)
- ANP32A (acidic nuclear phosphoprotein 32 family member A)
- AP2S1 (adaptor related protein complex 2 subunit sigma 1)
- AQP1 (aquaporin 1 (Colton blood group))
- ARHGEF3 (Rho guanine nucleotide exchange factor 3)
- ASRGL1 (asparaginase and isoaspartyl peptidase 1)
- C2CD5 (C2 calcium dependent domain containing 5)
- CA14 (carbonic anhydrase 14)
- CACNG4 (calcium voltage-gated channel auxiliary subunit gamma 4)
- CACNG5 (calcium voltage-gated channel auxiliary subunit gamma 5)
- CCDC91 (coiled-coil domain containing 91)
- CCL25 (C-C motif chemokine ligand 25)
- CCND1 (cyclin D1)
- CD244 (CD244 molecule)
- CHD8 (chromodomain helicase DNA binding protein 8)
- CHRNA3 (cholinergic receptor nicotinic alpha 3 subunit)
- CNMD (chondromodulin)
- COL10A1 (collagen type X alpha 1 chain)
- COPZ2 (coat protein complex I subunit zeta 2)
- CPD (carboxypeptidase D)
- CTBP1 (C-terminal binding protein 1)
- DEGS1 (delta 4-desaturase, sphingolipid 1)
- EHD2 (EH domain containing 2)
- EMG1 (EMG1 N1-specific pseudouridine methyltransferase)
- EPOR (erythropoietin receptor)
- FAIM (Fas apoptotic inhibitory molecule)
- FBXL12 (F-box and leucine rich repeat protein 12)
- FERRY3 (FERRY endosomal RAB5 effector complex subunit 3)
- FOXRED2 (FAD dependent oxidoreductase domain containing 2)
- GABRA3 (gamma-aminobutyric acid type A receptor subunit alpha3)
- GLP2R (glucagon like peptide 2 receptor)
- GPR107 (G protein-coupled receptor 107)
- GPR22 (G protein-coupled receptor 22)
- GYS1 (glycogen synthase 1)
- HAVCR1 (hepatitis A virus cellular receptor 1)
- HEMK1 (HemK methyltransferase 1, mitochondrial release factors N(5)-glutamine)
- HLA-C (major histocompatibility complex, class I, C)
- HLF (HLF transcription factor, PAR bZIP family member)
- HNF4G (hepatocyte nuclear factor 4 gamma)
- HSD17B11 (hydroxysteroid 17-beta dehydrogenase 11)
- IGHM (immunoglobulin heavy constant mu)
- IL27RA (interleukin 27 receptor subunit alpha)
- INF2 (inverted formin 2)
- LAP3 (leucine aminopeptidase 3)
- MNAT1 (MNAT1 component of CDK activating kinase)
- NOSIP (nitric oxide synthase interacting protein)
- NOTCH1 (notch receptor 1)
- NPHP4 (nephrocystin 4)
- NQO2 (N-ribosyldihydronicotinamide:quinone dehydrogenase 2)
- NR3C1 (nuclear receptor subfamily 3 group C member 1)
- ODAD2 (outer dynein arm docking complex subunit 2)
- PAX4 (paired box 4)
- PLCE1 (phospholipase C epsilon 1)
- PRCP (prolylcarboxypeptidase)
- PTK2B (protein tyrosine kinase 2 beta)
- REX1BD (required for excision 1-B domain containing)
- SMC1A (structural maintenance of chromosomes 1A)
- SMNDC1 (survival motor neuron domain containing 1)
- TAF4 (TATA-box binding protein associated factor 4)
- TCERG1 (transcription elongation regulator 1)
- TCF7L2 (transcription factor 7 like 2)
- TM4SF1 (transmembrane 4 L six family member 1)
- TRIM13 (tripartite motif containing 13)
- UBE2C (ubiquitin conjugating enzyme E2 C)
- UBQLN2 (ubiquilin 2)
- UTP14A (UTP14A small subunit processome component)
- VWA7 (von Willebrand factor A domain containing 7)

Down-regulated or lower (39):
- UBE2J1 (ubiquitin conjugating enzyme E2 J1)
- BPIFA1 (BPI fold containing family A member 1)
- ASGR2 (asialoglycoprotein receptor 2)
- CHEK2 (checkpoint kinase 2)
- BRCA2 (BRCA2 DNA repair associated)
- JMJD6 (jumonji domain containing 6, arginine demethylase and lysine hydroxylase)
- ARHGAP25 (Rho GTPase activating protein 25)
- EED (embryonic ectoderm development)
- CHL1 (cell adhesion molecule L1 like)
- CAMK2B (calcium/calmodulin dependent protein kinase II beta)
- CASP3 (caspase 3)
- CDKN1C (cyclin dependent kinase inhibitor 1C)
- ADD3 (adducin 3)
- ADGB (androglobin)
- WDTC1 (WD and tetratricopeptide repeats 1)
- SKP1 (S-phase kinase associated protein 1)
- BTD (biotinidase)
- PUF60 (poly(U) binding splicing factor 60)
- CHST3 (carbohydrate sulfotransferase 3)
- ETV5 (ETS variant transcription factor 5)
- ANGPT1 (angiopoietin 1)
- CNOT4 (CCR4-NOT transcription complex subunit 4)
- CILP (cartilage intermediate layer protein)
- BHLHE40 (basic helix-loop-helix family member e40)
- ADCY2 (adenylate cyclase 2)
- DAXX (death domain associated protein)
- CASP7 (caspase 7)
- CST5 (cystatin D)
- APPBP2 (amyloid beta precursor protein binding protein 2)
- LINC01565 (long independently transcribed non-coding RNA 1565)
- H2BC8 (H2B clustered histone 8)
- ACO2 (aconitase 2)
- CAMSAP2 (calmodulin regulated spectrin associated protein family member 2)
- AGGF1 (angiogenic factor with G-patch and FHA domains 1)
- HROB (homologous recombination factor with OB-fold)
- NRAS (NRAS proto-oncogene, GTPase)
- PDLIM1 (PDZ and LIM domain 1)
- COPB2 (coat protein complex I subunit beta 2)
- NGRN (neugrin, neurite outgrowth associated)
